GATA2 Ch-CRPC (DU145-DR culture(AR+)) Knockdown GSE58966
Homo sapiens, Enrichr library RNA-Seq Disease Gene and Drug Signatures from GEO

Study: GSE58966
Set type: genes differentially expressed between conditions of a GEO RNA-seq study
Resource: http://www.ncbi.nlm.nih.gov/geo/

Up-regulated or higher (496):
AC013461, AC090094, ACLY, ACTB, ACTG1, ACTN1, ADAM12, ADAM17, ADAM9, ADGRE5, ADH5, AGO2, AGRN, AHCYL1, AKT3, ANKLE2, ANLN, ANP32E, ANTXR2, ANXA1, ANXA2, AP2M1, API5, ARCN1, ARF1,
ARF4, ARF6, ARFGEF1, ARHGAP11A, ARHGAP19, ARHGAP5, ARHGEF10, ARHGEF2, ARL1, ARPC2, ASAP2, ASPH, ATF4, ATP2A2, ATP5F1B, ATP6V1C1, ATXN10, AVL9, AXL, AZIN1, B2M, BAG6, BANF1, BBX, BCCIP,
BIRC5, BMAL2, BNIP3, BRD2, BRIX1, BUB3, BZW1, C11orf58, CALM1, CALM2, CALU, CAMSAP2, CANX, CAPN2, CAPZA1, CAV2, CBX3, CBX5, CCND1, CCP110, CCT2, CCT3, CCT4, CCT5, CCT6A,
CD44, CD59, CD63, CEP170, CEP20, CEP97, CERK, CFL1, CFL2, CHD2, CHD3, CIT, CLIC1, CLPTM1L, CLTC, CMPK1, CNOT7, COPA, COPB1, COPB2, COPZ1, CORO1C, CPNE1, CPT1A, CRIM1,
CRK, CRKL, CSDE1, CTNNAL1, CTNNB1, CTSB, CTSL, CTTN, CXCL8, CYCS, CYRIB, DBF4, DCBLD2, DCP2, DDX3X, DDX3Y, DDX5, DEK, DENR, DEPDC1, DHX15, DHX9, DNAJB11, DNAJC10, DNAJC13,
DOCK1, DPYSL2, DPYSL3, DRAP1, DSG2, DST, DUSP4, DYNC1H1, DYNC1I2, DYNC1LI2, DYNLL2, ECT2, EHBP1L1, EIF4A3, EIF4G2, EIF5, ENO1, ENTPD4, EPB41L1, EPB41L2, EPG5, ERH, ERLEC1, ESYT2, ETS1,
FAM168B, FKBP10, FLNB, FRMD6, FSCN1, FTH1, FXR1, FXR2, FYTTD1, FZD6, G3BP2, GADD45A, GANAB, GCLM, GDI1, GFPT1, GHITM, GNAS, GNB1, GNG12, GOLGA4, GPR107, GSR, GTF2A1, GTPBP4,
H2AZ1, H3-3A, H3-3B, HEG1, HIPK3, HK1, HMGA1, HMGB1, HMGN1, HMMR, HNRNPA2B1, HNRNPAB, HNRNPC, HNRNPH1, HNRNPK, HNRNPR, HNRNPU, HSP90AA1, HSP90AB1, HSP90B1, HSPA13, HSPA5, HSPA9, HYOU1, ICMT,
IDS, IGF2R, IL11, IL1RAP, IL6ST, ILF2, ILK, IQGAP3, ITGA3, ITGA6, ITGB1, ITPRID2, KATNAL1, KCTD9, KDELR2, KDM3A, KIF5B, KLC1, KLF6, KPNA2, KPNB1, KRAS, LAMA5, LAMB1, LAMB3,
LAPTM4A, LDHA, LGALS1, LMAN1, LMNA, LMNB1, LPP, LRRC59, MANF, MAP1B, MAPK6, MAPKAP1, MARS1, MAT2A, MATN2, MBTPS1, MCAM, MCFD2, MCL1, MET, MIB1, MLEC, MOB1A, MORF4L1, MORF4L2,
MSH2, MSN, MSRB3, MT-ND4L, MT1E, MTDH, MTF2, MTMR2, MYL12A, MYL12B, MYL6, NCEH1, NCKAP1, NCOA3, NEDD4, NGRN, NHLRC2, NIPA2, NMT2, NQO1, NRAS, NRBP1, NSD2, NSUN2, NT5E,
NUCKS1, NUCLEOLIN, NUDCD1, NUDT21, NUFIP2, NUP155, NUP50, NUP58, OAZ1, OGA, OSMR, OXCT1, PAK2, PALM2AKAP2, PDIA3, PDIA4, PDIA6, PEA15, PEX26, PFKP, PFN1, PGD, PGK1, PGRMC1, PIEZO1,
PIP5K1A, PLAU, PLEKHG4, PLS3, PNN, POGLUT3, POLE3, PPIA, PPIF, PPP1CB, PPP1CC, PPP2CA, PPP2CB, PPP2R1B, PPP3R1, PPP4R3B, PRDX3, PRKAR1A, PRPF8, PSAP, PSMC3, PSMC4, PSMC5, PSMD1, PSMD2,
PSMD7, PTGES3, PTGR1, PTMA, PTP4A2, PTPN14, PTPRG, PURB, RAB10, RAB2A, RAB7A, RAC1, RACGAP1, RAD23B, RAN, RAP1GAP2, RASA1, RBFOX2, RBM3, RBM39, RBM8A, RC3H2, RCC2, RCN1, RIC8A,
RMND5A, RNF213, RNF6, RPL7L1, RPTOR, S100A10, S100A11, S100A6, SACS, SAMD4A, SBNO1, SCRN1, SEC14L1, SEC23B, SEC24C, SEC62, SECISBP2L, SEL1L, SERBP1, SESN3, SET, SF3B2, SF3B3, SF3B4, SHCBP1,
SHMT2, SLC16A3, SLC25A37, SLC39A9, SLC3A2, SLC7A11, SLC9D1, SLCO2B1, SMARCA5, SMC3, SMS, SNAPC1, SNRNP200, SNRPB, SON, SPAG5, SPDL1, SQSTM1, SRSF1, SRSF3, SS18, SSR1, SSR3, SSRP1, STAG2,
STARD3NL, STAT1, STMN1, STRN3, STT3A, STX16, TAF2, TAGLN2, TALDO1, TARDBP, TARS1, TBL1XR1, TFRC, TGFBI, THBS1, THBS3, TLK1, TM4SF1, TMED2, TMED9, TMEM243, TMEM245, TMEM65, TMOD3, TMSB10,
TMSB4X, TNC, TNFRSF10D, TNPO1, TNRC6A, TOMM20, TPM1, TPM3, TPM4, TRAM1, TRIM16, TRIM16L, TRIM44, TRIO, TRMT112, TSC1, TSR1, TUBA1B, TUBA1C, TUBB, TUBB3, TUBB4B, TUBB6, TVP23B, TWF1,
TXN, TXNDC5, TXNRD1, TYMS, U2AF1, U2SURP, UAP1, UBASH3B, UBE2D3, UBE2S, UBE2V2, UBFD1, UBR4, UCHL1, UGCG, UHMK1, USP1, VARS1, VCL, VDAC2, VIM, VPS35, WDR1, WDR45B, WSB1,
WWC1, WWTR1, XPOT, XRCC5, YBX1, YME1L1, YOD1, YTHDF3, YWHAE, YWHAG, YWHAH, YWHAQ, YWHAZ, ZFP30, ZFR, ZMPSTE24, ZMYND11, ZNF121, ZNF24, ZNF507, ZNF699

Down-regulated or lower (497):
AARS1, ABCA2, ABCB1, ABL1, ABLIM1, ABR, ACTN4, ADAM22, ADAR, ADCY3, ADD1, ADD2, ADGRL1, AFF1, AHCY, AHNAK, AHNAK2, AKR1B1, AKT2, ALDOA, ANKRD1, ANKRD11, ANKRD17, ANP32B, ANTXR1,
ANXA11, AP000769, AP2A1, APEX1, APH1A, APLP2, APP, ARHGAP35, ARHGDIA, ASAP1, ATG2A, ATG9A, ATL3, ATP13A3, ATP6V0C, BAG3, BASP1, BCL9L, BHLHE40, BICD2, BOP1, BPNT2, BRD3, BRD4, BSG,
BTBD2, CABIN1, CALR, CARM1, CAVIN1, CBX6, CCDC85C, CCN1, CCNK, CCPG1, CD151, CDC42BPB, CDK16, CERCAM, CIC, CKAP5, CLPTM1, CLSTN1, CMIP, CNOT1, CNOT12, COL18A1, COL4A1, COL4A2, COLGALT1,
CPD, CREBBP, CROT, CS, CSNK1E, CTDSP2, CTSA, CTSD, CUX1, CYB5R3, CYBRD1, CYC1, DAG1, DCAF7, DDIT4, DDX21, DDX39B, DGCR2, DHCR24, DLG5, DNM1, DNM2, DNMBP, DOT1L, DROSHA,
DUSP1, DVL3, ECE1, ECH1, EDEM1, EEF1A2, EEF1D, EEF1G, EEF2, EFCAB14, EFEMP1, EGFR, EHD2, EID1, EIF2S3, EIF3H, EIF3L, EIF4B, EIF4EBP2, EIF4G1, EIF5A, ELAPOR2, ELFN2, EMC10, EP400,
EPAS1, EPN1, EPN2, ERRFI1, ESYT1, FADS1, FAM120A, FAM234A, FASN, FBRS, FBRSL1, FGFR1, FKBP8, FLNA, FLNC, FMNL2, FNBP1, FOSL2, FOXM1, FOXP4, FSTL1, FTL, FURIN, FYCO1, G3BP1,
G6PD, GALNT10, GALNT2, GAPDH, GATA2, GATAD2A, GBF1, GCN1, GIPC1, GMPS, GNA11, GNA12, GNAI2, GNPTAB, GOLGA2P7, GPI, GPRC5A, GRAMD1B, GRN, GTF3C1, H1-0, H6PD, HADHA, HCFC1, HDGF,
HDLBP, HEATR5A, HMGN2, HMOX1, HNRNPA1, HNRNPDL, HNRNPUL1, HSPA1B, HSPD1, ID1, ID3, IGFBP3, ILF3, IMPDH2, INTS1, INTS8, IRAK1, ITPR3, JPT2, KCTD20, KHSRP, KIF3B, KRT80, LAPTM4B, LDLR,
LENG8, LIMCH1, LIPA, LOXL2, LRP5, LRRK1, LTAP1, LTBP3, LTBP4, LY6E, MACF1, MAF1, MAFK, MAML1, MAP4, MAPK3, MAPK8IP3, MAZ, MBOAT7, MCM3, MCM7, MDC1, MECP2, MED15, MEF2D,
MELK, MEN1, MFF, MGAT5, MICAL2, MICAL3, MICB, MINK1, MKI67, MLXIP, MPRIP, MRTFA, MT-ATP6, MT-CO1, MT-CO2, MT-CYB, MT-ND1, MT-ND2, MT-ND4, MT-ND5, MT-ND6, MTA1, MTATP6P1, MTCL1, MTHFD1,
MTMR12, MTRNR2L1, MTRNR2L12, MTRNR2L8, MTSS2, MXD4, MYBL2, MYH14, MYH9, MYL9, MYO1C, NACA, NACC1, NACC2, NADK, NAP1L1, NBR1, NCAPD3, NCLN, NCOR2, NCS1, NDST1, NDUFA8, NDUFS5, NECTIN1,
NF2, NFIC, NHSL3, NID2, NLGN2, NME4, NOLC1, NOP53, NOTCH2, NR1H2, NT5C2, NUCB1, NUDT3, NUMA1, NUP210, NUP62, PABPC1, PACS1, PAFAH1B2, PAICS, PAK4, PAM, PCBP2, PCYOX1, PDE4A,
PGAM1, PIK3R2, PKP4, PLD3, PLEC, PLEKHA2, PLOD1, POLR2A, POLR2E, POM121, POM121C, PPM1G, PPP2R1A, PPP6R1, PRKDC, PRNP, PRRC2A, PSAT1, PSMB4, PTGFRN, PTPRF, PTPRS, PXN, QARS, RAB11B,
RAB11FIP5, RAB13, RABL6, RACK1, RAD23A, RALBP1, RAPGEF1, RAVER1, RDX, RERE, RIPOR1, RPL10, RPL10A, RPL12, RPL13, RPL13A, RPL14, RPL17, RPL18, RPL18A, RPL19, RPL22, RPL23, RPL23AP42, RPL28,
RPL29, RPL3, RPL30, RPL32, RPL35, RPL36, RPL37, RPL4, RPL41, RPL5, RPL6, RPL7, RPL7A, RPL8, RPLP0, RPLP1, RPS10, RPS11, RPS12, RPS13, RPS14, RPS15, RPS16, RPS17, RPS18,
RPS19, RPS2, RPS20, RPS23, RPS24, RPS25, RPS27, RPS28, RPS2P5, RPS3, RPS4X, RPS5, RPS6, RPS7, RPS8, RPS9, RPSA, RRM2, RRP1B, RTN4, RUSC2, SACK1H, SAMD4B, SBF1, SCARB1,
SCD, SDC1, SDHA, SEC16A, SELENON, SEMA6B, SENP3, SERPINH1, SF3A1, SH3GL1, SH3KBP1, SHC1, SHISA5, SIGMAR1, SIPA1L3, SKP2, SLC25A6, SLC35A4, SLC38A1, SLC39A1, SLC5A6, SLC7A5, SMARCC2, SMPD4, SNHG32,
SNX1, SPEN, SPTAN1, SPTLC1, SRCAP, SREBF2, SRM, SRRM2, SRXN1, SSH1, SSU72, STK40, SUPT5H, SUPT6H, SURF4, SYDE1, SYNPO, SZRD1, TASOR2, TAX1BP1, TCOF1, TFDP2, TGFB1, TGM2, THSD4,
TIA1, TKT, TLN1, TMEM109, TMEM123, TMEM132A, TMEM184B, TMEM94, TMX1, TNFRSF10B, TNRC18, TOP2A, TP53, TPD52, TPI1, TPP1, TRAF3, TRAF7, TRAPPC1, TRIM37, TRIP10, TTYH3, TUFT1, TWSG1, TYK2,
UBA52, UBAP2, UBB, UBC, UBQLN4, UBR5, UBXN6, USP7, VEGFA, VPS13A, VPS26B, WASF2, WBP1L, WBP2, WNK1, YARS1, ZBTB4, ZDHHC8, ZMIZ2, ZNF609, ZNF687, ZYX
